Gene set: GSE187006 3 V 1 VALPROIC ACID HUMAN
Species: Homo sapiens
Database: Enrichr library RummaGEO DrugPerturbations 2025
Study: GSE187006
Set type: genes differentially expressed after treatment with a drug or compound
Resource: https://rummageo.com/

Up-regulated or higher (537):
A4GALT, ABCB1, ABCG4, ABHD15, ADCY1, ADCY5, ADCY9, ADGRG5, ADGRL2, ADRA2C, ADRB2, AFF1, AGAP2, AHNAK2, AJAP1, AKAP1, AKR1B1, ALDH1B1, ALPK2, ALPL, ALS2CL, ANKRD18A, ANKRD33, ANKRD33B, ANKRD63,
ANO4, ANO5, AP1AR, ARL15, ARSK, ASMTL, ASPH, ATF7IP2, ATP1B3, ATP2A3, ATP8A1, ATP8B3, BAHD1, BARX1, BATF3, BCAM, BCAS4, BCL6B, BEND4, BLVRA, BMAL1, BMP5, BMP8B, C17orf107, C1orf115,
C1QL1, C3orf80, C4orf33, C4orf50, C8orf88, CACNA1G, CACNG5, CALCRL, CAMK2G, CAMK2N2, CAMKV, CARD19, CCDC69, CCDC85B, CCM2L, CCNB3, CD40, CDC50A, CDYL2, CEND1, CGB7, CGN, CHRD, CHRDL1, CHRFAM7A,
CHRM4, CHRNA2, CILP2, CKM, CLCN4, CLDN10, CLDN6, CLN8, CLSTN1, CNN1, CNNM2, CNTN1, CNTNAP5, COL6A2, COL8A2, CORO6, CRACDL, CREB3L1, CREG1, CRLF1, CRYBG2, CTRB2, CYCS, CYFIP2, CYP2R1,
CYP2U1, CYP39A1, CYP46A1, DCAF4, DCAF5, DCHS2, DCLK3, DCSTAMP, DCUN1D5, DENND1C, DENND3, DEPDC7, DGAT2, DGKG, DLGAP2, DNAH14, DNAJC12, DOCK6, DOCK9, DOK3, DRD2, DUOX1, DUSP9, DYNC1I1, EBF4,
ECE1, ECEL1, EDA, EFNA3, EFR3A, EGFL7, EGLN3, ELL2, ELMOD1, ELOVL4, EML2, EML4, EML6, ENPP5, EPB41L3, EPHA10, EPOP, EPOR, ERO1B, ESRRG, ESYT3, ETNK2, FAM124A, FAM131C, FAM149A,
FAM167A, FAM184A, FAM234B, FAM78A, FASTKD1, FBLN2, FBXL8, FBXO2, FBXO44, FCHSD1, FGFR4, FMNL1, FNDC1, FOXL2, FRMPD3, FRRS1L, FSTL5, FUT2, GABRA5, GABRB1, GABRB2, GALNT15, GALNT9, GAN, GCA,
GCH1, GFPT2, GJD3, GLB1L2, GLCE, GLIS1, GMDS, GNAL, GNAZ, GNG7, GOLIM4, GPC3, GPNMB, GPR139, GPR171, GPR176, GPR35, GPR37, GPX3, GRID1, GRID2IP, GRIN3B, GRK3, GUCY1B1, H2AJ,
H4C15, HAND2, HAP1, HAPLN3, HCFC1R1, HCN2, HEPH, HES7, HIGD1A, HIVEP2, HLA-A, HLA-B, HLA-C, HLA-DMB, HLA-DQB2, HLA-F, HOXC13, HPCA, HPS1, HS6ST2, HSF4, HSPA4L, HYCC1, ICAM5, IGSF11,
IL17RA, IL1RAP, INSRR, INSYN1, IRAK2, ISOC2, ITGA3, ITGA7, ITIH5, ITM2A, ITPR2, JCAD, KANK3, KBTBD8, KCNB1, KCNC1, KCNC3, KCNC4, KCNH3, KCNIP2, KCP, KDM4C, KHDRBS2, KIAA0319, KIAA0513,
KIF12, KIF20B, KIFC2, KISS1R, KLF16, KLHL4, KLHL5, KLK10, KRT19, LACC1, LANCL3, LARGE2, LAYN, LIG4, LMBRD2, LMO7, LMOD1, LOXL1, LPA, LRAT, LURAP1, LYNX1, LYPD3, MAFB, MALT1,
MAN1A1, MAN1C1, MAOA, MAP2K6, MAP3K15, MAP3K21, MAP6D1, MAPK8IP1, MAST3, MED12L, MGARP, MGAT4A, MGST3, MINDY3, MLXIPL, MPC1, MPP7, MPZL1, MUC3B, MYH14, MYO1D, MYO6, MYZAP, NABP1, NCEH1,
NDUFAF4, NECAB1, NEFH, NEK7, NELL1, NETO1, NGEF, NIM1K, NIPAL3, NKD2, NKX3-2, NMNAT3, NOS1AP, NOTUM, NPY5R, NQO2, NRGN, NRSN1, NRTN, NT5DC3, NTRK3, NXPE3, OGDHL, OSBPL3, OSBPL6,
OTUD7A, P2RY1, PABPC1L2A, PABPC1L2B, PAIP2B, PALM3, PCBP3, PCDH11Y, PCDH17, PCNX2, PCP4L1, PDE6D, PDXK, PDZD8, PFKP, PGM1, PHOSPHO1, PID1, PIGN, PITPNM1, PKP4, PLA2G12A, PLCD3, PLCG2, PLCL1,
PLEKHG4, PLEKHH2, PLPP2, PLS1, PM20D1, PNMA2, PNPO, POMGNT2, POPDC1, POPDC3, PPARGC1A, PPARGC1B, PPFIA4, PPP1R16B, PPP1R17, PPP1R1A, PPP2R2C, PRKCA, PRKCB, PRKCG, PRKCSH, PRND, PROB1, PRPF40B, PRRT1,
PTPN3, PTPRN, PTPRU, PWWP3B, RAB29, RAB39B, RADX, RASD2, RASGEF1A, RASGEF1B, RASGRF1, RASGRP2, RASL12, RCAN2, RELCH, RELL2, RFLNB, RGS4, RGS7BP, RGS9BP, RHOF, RIMBP2, RNASEL, RNASET2, RORB,
RRM2B, RTBDN, RTN4RL2, RYR1, SAP30L, SATB2, SC5D, SCML1, SCN1A, SCN4A, SCPEP1, SCUBE1, SEC24D, SEL1L3, SELENOM, SEPTIN4, SERPINI1, SFMBT2, SH2D5, SLC17A7, SLC18A3, SLC24A4, SLC26A1, SLC29A4, SLC2A4,
SLC30A3, SLC36A1, SLC38A4, SLC39A11, SLC40A1, SLC43A1, SLC46A3, SLC4A11, SLC67A1, SLC6A1, SLC7A1, SLC7A10, SLC7A14, SLC8A2, SLC8A3, SLC8B1, SLC9A5, SLITRK4, SMARCA2, SMIM10L2B, SMIM24, SMIM8, SNCA, SNCB, SOST,
SPAG4, SPCS3, SPMIP1, SPMIP4, SPOCK3, ST6GALNAC3, ST8SIA6, STAC2, STC1, STC2, STON2, STXBP5L, SUSD4, SVIP, SYN3, SYNE3, SYPL2, SYT1, SYT7, SYT9, TBC1D2, TBX1, TBXA2R, TCAF2, TCERG1L,
TCP10L, TDRD7, TENT4B, TESC, TEX15, TFEB, THEMIS2, TJP3, TLR5, TMCC2, TMEM108, TMEM132E, TMEM176B, TMEM205, TMEM255A, TMEM273, TMEM54, TMEM59L, TMEM63C, TMEM8B, TMPRSS15, TOX2, TPMT, TRADD, TRAM1L1,
TRIM7, TRIQK, TRNP1, TSPAN13, TSPEAR, TTC39B, TYR, UBE2E2, UGGT1, UGT3A2, UNC13B, UNC5A, UNC5B, UNC5D, UNC93B1, UPP2, USH2A, USP35, VAV3, VDR, VPS13A, VSNL1, VSTM2L, VWA5B2, WASF3,
WDR17, WWP1, YBX2, ZDHHC14, ZFYVE28, ZHX3, ZMYND8, ZNF117, ZNF367, ZNF555, ZNF560, ZNF706

Down-regulated or lower (1367):
SLC25A22 PLEKHG2 RPS3A DDX52 WTAP TAOK1 SALL2 SLC20A1 PARVA E2F7 PPWD1 ZNF160 RPL35A CNOT10 CREB3L4 CDC42SE1 LMNA ZNF536 ITFG2 DYNC2I2 H4C15 UBA1 TAPBP BEST4 CIRSR
ZSCAN26 MTMR2 PLPP5 LDB2 MOV10 PCED1A EIF4B IPO9 RAB5B MED24 UFC1 DAGLA HYAL2 NXF1 ZNF428 IPO4 MARCKSL1 PDCD4 PRR7 MED26 GTF2IRD2B SLC16A14 SNCAIP HNRNPA1 SET
PBX2 MSL1 RPS4X VPS52 LZTS2 AKR7A2 USP11 PARP2 ATRX STRN4 PRDX2 PLXNB1 MEPCE RHBDD3 BTNL2 ZBED5 ABHD14A PYROXD2 DIS3L ADH5 SUSD1 IL18BP PGAP3 SLTM RAB1B
RBM5 RPL15 CROCC2 NKAIN3 CPT1C USF1 QARS1 C5orf15 XPO4 ACOD1 CEP89 NIPSNAP2 DELE1 DNAJB13 ZNF814 HNRNPU PTPN21 ZFP36L2 VPS37B SMYD2 MYD88 CUX1 GRK2 GPR107 PSMD8
CARD8 SMARCB1 RAB43 SPDYE2 RPL12 H2BC21 TNRC6B LRRC17 PLK4 MARF1 ZNF226 TTLL4 TRIM8 MCL1 OGA HSP90AB1 SEPHS1 LRIG3 PTPRA ARMCX6 NFATC4 WDR45 EPHB4 NRBP1 RASSF1
NUP214 ZNF618 CHST3 C11orf58 PKN2 XRCC1 AVEN SPACA6 DRC8 INPPL1 HPS6 GPX1 ZWILCH PER2 ARFGAP2 SLF2 PIDD1 ABCA12 PSMB5 PLK2 BCL9L CDC20B SCAF11 TRIM56 NSD1
HNRNPL SF3A1 MTX3 MYO19 ST3GAL3 P3H3 ACP2 TOP1 DUS1L GTF2I ICA1L UPF3A VPS51 GTF3C2 TSPAN6 BCAS3 TIMP1 ANTXR1 CTNND1 STARD13 ESYT1 GTF3C3 THOC2 C1orf54 IRF7
IRAK1 DCAF8 USP19 TRIP13 IKZF4 RPS14 NFATC2IP PCBP4 TLE5 ZIM3 RPS12 ZNF282 HDHD2 PCBP2 SMARCA1 HDLBP WDR33 ZNF621 SLU7 GMEB1 CHADL KMT5B DCAF15 EGFLAM CCDC121
NSMAF FAM111A NPRL2 UBAP2L ZMYM4 HDAC7 TARBP2 ZMYM3 KDM5C SGF29 EPC2 HYI ZNF268 DNAJC7 BLTP3A TM9SF1 COL4A6 SNTB1 SUPT6H CDC42EP1 GOSR1 CLYBL FAM32A LTAP1 ZNF689
EEF1B2 DNAJB12 PMEPA1 KLHL22 GSTP1 RPS8 GMPR2 RPS6 ZNF543 CPLANE1 SLC25A53 UBE2V1 EAPP SPAG7 POGZ HNRNPH3 MAT2B SHPK KANSL2 ZNF76 RAB34 ATG2A PRB3 IGF2BP2 PTPRZ1
CPXM1 MRPL45 GFER UBALD2 ABCA8 TAOK2 PI4KB MCIDAS DLEC1 TCF7L1 NCSTN TMED1 TAF1B ZNF561 EIF2B4 TSR1 PFDN5 RCBTB2 SMIM10L1 TEKT2 STAG2 COL4A5 CCDC97 MACROH2A2 ACTN4
SUPT7L RSRC2 SRRM2 RBM39 NBR1 PHACTR4 REPIN1 SOX12 LIMD1 ULK3 UXT ZNF592 PURB WDR6 SPARCL1 EIF2AK2 PRR12 RBM12B ARSD TTC19 VPS39 CC2D2A SMG8 DHRSX BCL11B
ZNF644 SRC PHF10 SH3BP2 INTS6L TMED4 GPX8 ATP9B CLIP1 CNN3 FRMPD2 ARL2BP FAAP100 CDK2AP1 TUBB RPL31 TAS2R46 USP6NL PLEKHG5 RPL34 TPBG COL4A2 STXBP3 SYF2 MATN2
MKNK2 MYH7 DDX19A UTRN TNS3 ATG13 CRTAP GBE1 MPZ COPA SPARC SLC35E2B RBSN PLXNB3 ZMAT1 KCTD15 EXOC7 CDK3 IQGAP1 CHD8 RPL7L1 GTF3C6 CMTM3 DDX42 RBX1
CCNL1 TARBP1 FNBP4 FADS2 SSR2 PLEKHA4 BRD2 POU6F2 TLK2 C1QTNF5 NONO TRIM28 NFKB1 FRMD8 ARTN HEXA RFX3 AMT ZNF776 DDAH2 SNRNP200 TSPYL2 CNPY2 ANGEL2 RBM25
ERGIC3 PPP1CA RCAN2 ABL1 DXO ASH1L RHOA USP54 MOB3A C6orf47 RIMKLB RPS19 KIAA1549 TAFA3 CNOT2 ZBTB26 IMPDH2 TNRC18 TMEM254 KANSL3 MRPL4 GIGYF1 RECQL5 SMARCC2 TBC1D15
SPINK5 PCBP1 KDM2A TEN1 MEST FAM193A PHYKPL MAGED2 TK2 DDX3Y URGCP NUMBL OBSL1 METTL16 ALDH16A1 AHR USF2 CD63 CPSF1 PEBP1 COQ4 SPATA33 PAQR4 CD37 YY1AP1
RETREG3 KIF1C ZBED6 CFAP97 ETF1 C7orf57 RBM4B ARSJ CAPZA1 TNPO1 CDH2 MRPL13 MAML1 PRPF8 HNRNPK RNPEPL1 TM9SF4 FES KLHL35 ANKRA2 RNF148 IFITM3 PLCB1 NFYC CDK12
RTL10 ZNF33A SON ZNF426 MORF4L1 GON4L FOXN4 ZKSCAN8 ELMOD3 TSPAN11 PFDN1 RNASE3 KLF11 SRSF4 RC3H1 ZFX USP4 KIF13A EWSR1 ECM2 KDM3B PRDM11 BMP1 GPN1 RHBDF1
PPP2R1A ZNF582 GALC INHA PNMA1 TIA1 SPRYD4 ANKRD10 DDX39B ADAM17 PSMG4 FAXDC2 DNAJC5 SEMA3B AMER1 CUEDC1 C11orf68 MTHFD1L MEX3A ZNF107 SZT2 JMJD1C UBFD1 MECP2 SMARCE1
RPL29 RAB11FIP3 NLRX1 RFX1 BCL2L2-PABPN1 SF3B4 MMP2 PBRM1 ITPRID2 UTY ASPDH ZNF805 ZIK1 STOX1 RBM23 LRCH3 HSPG2 MMP15 L3MBTL2 NOTCH2 CRTAC1 IDH3G MIDN H2AC4 GDNF
MAP2K2 ERBB3 C1RL ERMAP BTBD2 FKBP9 TOR1AIP1 CNPY3 NPIPB6 LRP8 FOXJ1 ATXN2L YJU2 AGO4 ATN1 LMF2 ZNF136 TXLNA SUOX NDST1 MTA1 MIA3 NRDE2 CBX5 NDUFA7
P4HB FBXL12 ZNF446 CNTLN GPX7 ANP32B ODAD2 TCTN2 ADPRH RPS10 PNRC1 BCKDHA ANAPC2 FZD9 PTRHD1 ZBTB4 TSC2 ATRAID GNA13 LMNB2 TJP1 CCNT1 ZNF740 MED14 WDR13
PDPR ITCH UHMK1 CTPS2 DDX6 RNPEP KIF20A FMO1 MZF1 SGCD DSCAM CYTH2 PPRC1 TRIOBP TLN1 RPL32 ZNF205 CHD3 NHLH1 CCDC14 FCGRT VPS72 RBBP6 ZBTB12 SMPD4
TMEM17 RPL30 U2AF2 MAEA LDLRAD1 NCOR1 DLG5 AP5S1 PIGU PARP14 PCNT RSL1D1 ARNT2 CIZ1 SYNCRIP PMPCA CREBBP AGRP EIF4G2 ZNF219 DAG1 SUMO2 YAP1 SLC2A10 C5
RPS6KB2 AUTS2 PDAP1 CLK4 DENND2B SERPING1 DDX55 RAPGEF2 NRBP2 EGFL8 PRKAR1B COIL CD46 DYRK1B TCEAL6 GPRASP2 TP53I3 BBS1 CASP2 RBM15B TMEM39B MRPL41 AKAP9 HPS4 ZNF688
ZNF154 MLST8 CDC73 FKRP ERBIN GRIK5 UGDH KCNK5 CENPQ SPATS2L ZNF24 TGFBRAP1 CRTC1 VPS11 DNPH1 RBM4 EIF2AK1 TEAD2 SARS2 MMP14 PNN PPIA ATAD2B VEZF1 APH1B
ZNF649 TMEM87A ZNF207 RACK1 FBN3 AMOTL2 ZNF785 RPS5 PAIP1 MSN BRPF3 KATNIP TFAP4 RPS24 ZNF772 PBLD PRRC2A PCCB BCL2L2 PHGDH MINDY1 DDX3X RPL7 POM121C GUCY1A2
B4GALT2 CAPN1 RBM3 ZBED3 FBN1 MLH3 TRPV3 MICALL1 GUCD1 KDM5D H6PD ZNF33B BRD8 CNTNAP1 ZFHX3 P3H4 CTXN1 DUSP6 ARHGEF40 PTGIR BANF1 C1QTNF7 SZRD1 DNASE1L1 CYFIP1
TNN RNF146 RHOBTB1 ACOT2 CCNDBP1 DNAH1 OR13H1 ATF7 IL17D USP51 MAT2A HMGXB4 MLLT1 NR2C2 CNTRL GCG ZNF710 TMEM128 RPS9 EP300 NEXN NOP53 OGG1 CCDC188 SETDB1
PHF11 SLC15A3 DENND6B EEF1G ELK4 ZNF142 WDR54 RPS3 BUD13 TTC31 LUC7L2 SRP72 HAUS2 SEPTIN1 FN3K EDC3 CDK4 NELFCD USP49 OGT KIAA0232 BPTF RBM34 KHDC4 SLC44A2
ADAMTS15 APOD LANCL2 OGFOD2 TXN2 SYDE1 ARMCX4 STMN1 WAC TCN2 TNFSF12 SIRT1 SNX17 CHRAC1 RAB13 ZSCAN9 NPPC WDR5 NISCH EDC4 PTPN9 ZNF837 EIF5 PAXBP1 ATL3
VAMP3 CTCF YPEL4 PROCA1 ZNF319 TGFBR2 MYL6 MPDU1 CFAP144 CTSZ ZNF730 PHF19 CCDC12 SREK1 MATR3 RCC2 PCDHB5 ZBTB1 MAU2 DDX17 RPL41 C2CD3 NUP160 NLGN3 ARID1B
PRPF3 ZNF521 ADAR SEMA4C MED16 ZNF254 RAVER1 EEF2 SEC16A RPL6 GLYCTK AADAT KAT6B ZC3HAV1L FLOT2 DDX56 FUS SRCAP LAMA4 DKKL1 RSL24D1 NOB1 TBL2 TIRAP ULK1
PCDHGC3 CLDN14 ASPSCR1 AJUBA HNRNPM PSMC3 EIF3D SMG9 ECPAS SYNE2 ZNF587B PEX14 CAB39L TMEM44 PUF60 ZNF358 HMGB3 ATM MEA1 ITPKB RABEP2 ABCB10 CHAMP1 TRPC4AP TYRO3
WDR70 STX5 ZFY CASC3 ZNF713 SRSF6 PARD6G MAGED4 RPS27 ZNF497 ECH1 KDM5A SMG6 CWF19L2 UNC50 AKT1S1 MRPL38 TFRC DEAF1 HMGB1 STK36 B3GNT8 G6PC3 SCFD1 ZNF784
NPM1 TRA2B ZEB2 MYH10 KIRREL1 SMARCD1 BACC1 CFAP45 NIPSNAP1 ST6GAL2 ZNF628 TRIP12 PSMC6 CCL2 DCAKD BRD9 FAM120A SLC25A24 POU2F1 CDC23 CENPV MYO3A TSTD2 GSPT2 SCCPDH
ZNF418 SERF1B LEPROT ADAMTS4 FBXW4 HAS3 LMNB1 DYRK1A EHMT2 ERMN SH3D19 ZNF660 THBS3 TNIP1 MRPL49 SUCLG2 ACIN1 PIAS3 GANAB SASH1 ATXN7L1 MAGOHB MZT2B AAR2 MED15
ZNF827 NDUFS3 MED12 TAF9B MARCKS PPP1R8 ATP5MF LRP5 LUC7L MYO9B PRIMA1 BCL2L12 TIMCC ARAF RPL4 COL4A1 WDR38 PHIP SHISA5 B3GNT5 ELP3 CTNNA1 PRKRIP1 RCC1 POMGNT1
CCDC71 CALM2 TMEM129 ATF6B EHBP1 SNX33 RPLP1 TSPAN3 C11orf97 CADM4 ADNP RPRD2 MRPS18A VPS35L ZDHHC4 QKI HNRNPC CHST14 PSPC1 MOGAT1 NUFIP2 SRSF5 CXXC4 UBTF TXNDC15
HEATR6 TMEM94 RUFY1 KBTBD4 DDX5 MAN1B1 GNB3 SCARA3 TANGO6 NUMA1 FBXO28 TINF2 GLG1 RBM12 ZCCHC3 PSMD5 BCAP29 SLC9A3 FBXL20 STAT5B PIGG RBM14-RBM4 DOCK7 SCAF8 SGSH
SPATA18 SPRY1 ARID1A SNRPE MACF1 HNRNPUL1 PLTP THSD8 EEF1A1 GLMN RASSF9 MCRS1 MCM5 COG8 WSB1 PNISR PATZ1 ZNF260 RNF169 PRMT7 POLR2A SEPTIN2 BEND3 IFT122 TOR1A
PMF1-BGLAP HGSNAT TRIM13 DYNLT2B PLSCR3 SMOX APEX1 POM121 SAFB2 CZIB SMARCC1 ZKSCAN1 ZNF362 LRP6 CCNL2 KLHL3 BMP3 EIF4A1 LGI4 TRIP6 ANKRD44 DCTN4 PXDN DAZAP1 TBKBP1
H2BC4 ADA2 MAZ KIAA0753 VIM RBM43 SKIC2 SELENBP1 SLC39A1 SF3B3 CTDSP1 IVD GNG5 TMEM214 UQCC2 CUL1 SMURF2 CERS2 RNASEH2B LRRC41 OLFML2B FLNA DCTD PPP4R1 RFX5
DRAM2 STIMATE MED25 CST3 PABPN1 SPAG9 KIAA1755 COL5A3 LOC102724023 TSSC4 EDF1 PYM1 PTBP1 ZNF48 ADCY6 USP25 CIRBP PYCR3 CWC22 TELO2 TEF TP53 RBMX PRDX5 FTH1
EFS PHF5A BRD1 ZNF134 TRIM65 BET1L MAN2A2 PHC3 ZMYND11 AGBL2 CNBP CRAMP1 WASF2 SPATA20 CCDC43 ATG9A FBXW9 TBC1D9B KIF21A TAX1BP3 COL2A1 MCM3AP NDUFS2 REC8 ENOSF1
RPL3 ATP5MC2 KAT5 ARMCX1 KAT7 HNRNPH1 EIF3L UBR5 KANSL1 HPDL PHLDB1 ZNF43 BBOF1 TMEM39A NACA LZTFL1 ADD1 SMAD3 TMEM91 HDGF AXIN1 CABS1 LENG8 TSC22D1 FAIM
RPL5 BEX3 CCDC102A SLC22A5 ARHGEF2 SLPI GFRA3 REST KLHDC8B SERPINH1 S100B SF3A2 TADA2B CSDE1 RHOXF2 BCL7C MUSTN1 ZSCAN18 ATG14 HNRNPAB METTL22 CCND1 QRICH1 GPKOW TRA2A
PCGF2 LTBP3 METAP1D RAB8A MUC1 CNNM3 TOB2 POTEF RTKN EXOSC10 TDG NOP56 ZNF517 TYMS SLC12A2 GDPD2 KANK4 SMIM5 ZC3H7B MARVELD1 RANBP3 GMEB2 PUM1 KMT2B SELENOH
ZFTRAF1 FGD4 PTOV1 ERCC6L2 CAND2 TRNAU1AP STING1 TRPV1 B3GALT6 TMEM231 SPIN3 WDR48 GKN1 RPLP0 TMEM168 ERBB2 D2HGDH MYO15B ALMS1 LRRC75B GLTP MCMBP HNRNPF MAGED1 ZNF462
ZNF875 BAZ2B H2AC6 COL20A1 UBE2Q2 TPM1 CCNO CUL7 EIF2D LIN9 ZNF846 YEATS2 TRIM22 DRC1 THAP9 YARS2 ZNF579 UROD RPS6KA4 FBXO39 TLCD3A UNK SLC39A13 DCTN6 PLEKHG3
RPL13A UBE2Z COL9A1 RNASE12 CAVIN3 BBS4 ZNF112 RCC1L MAP4 B9D2 KCTD11 RHOJ ZBTB35 CHTOP TMEM109 RNF145 B3GALNT1 RPS27A DDX59 SMARCA4 PLXNB2 MTX1 FXR1 UBE3B ING4
TAB1 CHD4 DCPS IDH2 EPC1 SETD1B DNALI1 RPL7A MPHOSPH9 RTL4 SIX5 MAML3 EFEMP2 DNAH5 ALG8 CFLAR NR1H3 C1orf198 BLACAT1 FAM219B TPM4 GRINA ZDHHC1 SEC31A TCEAL4
DEDD DNAJC13 RPL28 CARS2 FOXO3B ZNF85 KEAP1 LSM7 POGLUT3 TAF1 ZBED1 GTPBP1 STYXL2 ZFP36L1 FIZ1 MRPL9 GZMA HCFC1 HIVEP1 RPL10A TPT1 CEP350 COA3 LSM14A P4HTM
ITPRIP LASP1 FAM53C CHERP ARHGAP17 PAN3 FKBP10 SPATA31C2 UNC119B C22orf39 SUV39H1 USP13 MAP3K11 RPS11 CCAR1 EPS15L1 SMAD1
